Gene set: Isotretinoin-125 mg/kg in Corn Oil-Rat-Liver-0.25d
Species: Rattus norvegicus
Database: Enrichr library DrugMatrix
Set type: genes differentially expressed in rat or human cells and tissues after a compound
Resource: https://ntp.niehs.nih.gov/drugmatrix/

Up-regulated or higher (298):
Abhd14b, Acaa1b, Acox1, Acta2, Acy1, Adamtsl4, Adhfe1, Adprs, Auh, Agt, Ahcy, Aif1, Alas1, Aldh6a1, Amacr, Ang, Ankrd13c, Apcs, Apoa2, Apoe, Arf4, Asgr1, Aspg, Atp5f1c, Atp5mc1,
Atp5mf, Atp5pb, Atp5po, Atp6ap2, Avpr1a, Azgp1, Baat, Bckdhb, Bkgd, Bnip3l, Btbd1, Btf3, Bzw1, C17h6orf62-ps1, C2, C3, C5l1, C9, Ca3, Calm2, Camk2n1, Canx, Carhsp1, Ccl6, Cd1d1,
Cd302, Cdc42, Cfi, Chd1l, Chka, Ciapin1, Cib2, Cisd1, Cisd3, Clpx, Cmbl, Cmpk1, Cnn3, Cnpy3, Coa5, Col18a1, Coq10a, Cp, Crot, Cstb, Ctsc, Cxxc5, Cyp1a2, Cyp26b1, Cyp2c22,
Cyp2c6, Cyp3a18, Cyp3a9, Dab2ip, Ddx50, Dhrs3, Dio1, Dpyd, Dstn, Dusp3, Ebp, Ece1, Echs1, Eci3, Eef2, Eif2s2, Enpp2, Etfb, F10, Fah, Farsb, Fbp1, Fbxo7, Fgb, Fgfr2,
Fmo1, Fmo3, Fmo5, Gcgr, Gchfr, Gck, Gdf15, Gdi2, Gk, Gls2, Gnmt, Gnpnat1, Grpel1, Gspt1, Hacl1, Hal, Hmgb1, Hmgn1, Hprt1, Hsd17b2, Hsd17b6, Id3, Igfbp2, Insig2, Itih4,
Itpa, Ivns1abp, Kat2b, Kdelr2, Klc1, Klc4, Klf9, Kynu, Lamp2, Lamtor2, Larp4b, Lcat, Lipc, LOC100125365, LOC120101643, Lrp1, Lrpprc, Lrrc42, Lypla2, Lyve1, Macroh2a1, Mal2, Manba, Marchf6, Masp1,
Mat1a, Mbl1, Mpc1, Mpnd, Mtch2, Mtss1, Ndufb5, Ndufv2, Nedd4, Nherf1, Ninj1, Nit2, Nme2, Npm1, Nr0b2, Nr1i2, Nrbp2, Nsun2, Nudt16, Nudt4, Optn, Orm1, Osbpl9, Otc, Oxa1l,
Pacc1, Pcbp1, Pck1, Pdia3, Pdia4, Pdk2, Pdlim1, Pgam1, Pkdcc, Pkp2, Plau, Plekhb1, Pnpla2, Ppif, Ppp2r1b, Prdx4, Prmt2ip, Proc, Prodh1, Psma2, Psma5, Psma6, Psmb4, Psmc2, Psmd11,
Psme2, Pts, Pttg1ip, Qki, Rab11a, Rab29, Rab38, Rab5if, Rack1, Rad23b, Rarb, Rb1, Rbm39, Rbp1, Rbpms2, Rcbtb2, Reln, Retreg1, RGD1309362, RGD1564906, Rnaset2, Rnf10, Rnf139, Rpl10, Rpl12,
Rpl32, Rpl6, Rps17, Rps19, Rps20, Rps6, Rps8, Rpsa, RT1-Da, S100b, Sar1b, Scarb1, Scp2, Sds, Sec11a, Selenof, Serpina3c, Serpina3m, Serpina3n, Serpind1, Slc10a1, Slc25a10, Slc66a2, Slco1a1, Smim14,
Snrpel1, Sptbn1, Srd5a1, Stard10, Sult1b1, SULT1C1, Sult2a1, Swi5, Tgm2, Tgoln2, Thada, Timm10, Timm8a1, Tm9sf1, Tmbim6, Tmcc2, Tmed7, Tmem135, Tmem176a, Tmem218, Tmem53, Tns1, Tprg1l, Trak1, Tsku,
Ttc13, Ube2r2, Ube2z, Ubl3, Ufsp2, Ugt2b15, Upb1, Uqcrh, Urah, Urod, Use1, Uso1, Vdac3, Vegfa, Wbp2, Ybx3, Yipf1, Zc3h15-ps3, Zeb1, Zfp36l1, Zfp36l2, Zfp598, Zfyve21

Down-regulated or lower (302):
Hrg, Slpi, Rmnd5a, Cops9, Cpeb4, Polr2c, Acly, Cavin3, Dhrs1, Adamts1, Ncln, Ldha, Hadh, Pdia5, Kmt2b, Eef1b2, Taldo1, Mpst, Tst, Fabp7, Dao, Cyb5a, Tmem205, Alb, Dpp4,
Ldhal1, Pklr, Slc27a2, Ndufb8, Tmem150a, Polg2, Retsat, Snx5, Hnrnpm, Gckr, Lman1, Emc3, Psmb7, Erlin1, Acat1, Smad5, Clpp, C4bpb, Mrps5, Mag, Ghr, Gstm1, Acsl1, Msmo1, Aadac,
Usp38, Dlc1, Nudt7, Mgat4b, Tmem223, Hectd1, Acss2, Masp2, Ces1e, Tmem14c, Psmd3, Plpp3, Tspan12, Lamtor4, Cdv3l1, Slc38a4, Akr1a1, Cpn1, Akr7a3, Ugp2, Cyp2a2, Hmga2, Rarres2, Cpb2, Wdr83os,
Fads2, Phpt1, Sars1, Rbbp7, UGT1A6, Ppdpf, Bsg, Tln1, Mif, Mgat1, Selenop, Phb2, Sigmar1, Txn1, Fabp1, Hhex, Glod5, Txnip, Acadl, Slc19a2, Tacr1, Hmgcs1, Nptxr, Timm13, Guk1,
Slc37a4, Prkd3, Decr1, Selenbp1, Apoc1, Sephs2, Nnt, Galnt11, Cxcl12, Fzd5, Cideb, Tyrobp, Katnbl1, Abcc6, Adora3, Nupr1, Cldn3, Pabir1, Stbd1, Klkb1, Prdx1, Hadhb, Hspa5, Spp2, Uox,
Cela1, Ccs, Pon1, Tnfsf12, Iah1, RGD1565157, Mrps25, Idi1, Rida, Fasn, Rnls, Pnrc1, Khk, Lgals8, Xirp1, Fth1, Tram1, Mfsd2a, Mrps33, Abcc2, Tcp1, Ran, Rbm8a, Cdo1, Vtn,
Ibsp, Arhgef19, Pecr, Mrpl17, Slc2a2, Pgrmc2, Herpud1, Kcna2, Mrnip, Ghdc, Macrod1, Adipor2, Ppp1r3c, Gda, Gsap, Rcl1, Ca5a, Chst10, Rrp7a, Ftcd, Apoa5, RGD1565889, Vkorc1, Fads1, Bri3,
Inhbe, Mgst1, Furin, Adh1c, C4bpa, Sarnp, Gc, Prodh2, Ugdh, Hao2, Pigr, Glul, Glyatl2, Depp1, Hspa8, Pon2, Fbxo9, Fetub, Churc1, Abcb11, Ctdsp1, Lhfpl3, Banf1, Gucy1b2, Mvd,
Hp, Tsc22d1, Qprt, Nrep, Cyp8b1, Cox7b, Nfe2l2, Tpt1, Mcee, HSD3B, Babam2, Oxr1, Prph, Stmp1, Hexa, Comt, Haao, Sdhd, Copz1, Slc6a13, Ccdc22, Tm4sf4, Pgrmc1, Pah, Abat,
G0s2, Pnp, Smco4, Stmn1, Serp1, Pmvk, Cops6, Prelid1, Slc25a25, Clu, Mgmt, Rps15, Ptgr1, Pgap6, Aox1, Zfp36, Havcr1, Cyp7a1, Acox2, Osgin1, Gars1, Tat, Asgr2, Cdh1, Slc22a18,
Immt, F5, Dgat2, Btg2, Kank1, C18h18orf32, Apoa1, Fbxw5, Arf5, Perp, Amfr, Acp2, Lage3, Cert1, Ctsh, Pfdn5, Arap1, Slc22a7, Vmp1, Ddc, G6pc1, Rbm25l1, Asic3, Dnase1l3, Higd2a,
Eif5, Acaa2, Rps11, Vps51, Pbld1, Atp5mc3, Atp5mc2, Dcxr, Cyp2e1, Tmem256, Rpl23, Gjb1, Csad, Acadm, Myd88, Rai14, Sf3b2, Sert1, Nr1h3, Npc2, St3gal6, Nlgn2, Gsta2, Mrfap1, Ephx1,
Tm9sf2, Nit1
